BRD-K05070188
Homo sapiens, Harmonizome dataset LINCS L1000 CMAP Chemical Perturbation Consensus Signatures

Set type: small molecule perturbation
Association: gene-small molecule associations by differential expression of gene following small molecule perturbation
Measurement: gene expression by L1000 assay

Increased expression (283):
FRK, DLX2, SECTM1, LCMT1, OR7E24, LINS1, CETN2, HLA-DRB6, ASB4, RAMP1, FMO5, ADPGK, SNX2, TAS2R13, HLA-DMA, ADTRP, H2AC8, CT55, SLC35A1, PEX11A, DCLK2, TAX1BP1, TYROBP, BTRC, UTP6,
RAE1, GLCE, IQCB1, LZTFL1, GOLGA6A, POM121L9P, CRAT, CCDC121, NEMP1, TXNRD3, ZNF280B, ABI3BP, ECI2, NEIL3, CDK5RAP1, DYNLRB1, MANBA, NPL, ARNT2, CENPU, IFNA16, ZNF484, SNX29, TBC1D30, CDC45,
HLA-DMB, ANKRD40CL, PCK1, WIF1, NECAP2, ADAMTS6, CYLC1, HTR4, C3orf52, FPR3, NDUFB8, ZNF280A, GAGE1, KRT34, PIK3R3, GK3, AOC2, SMPD3, PTPRH, MKLN1, PCDHGB6, PSMD1, STMN1, IPPK, CIDEA,
SP110, DGKG, RAP1GAP, ENDOU, TTC21B, LAMB4, TAS2R14, CFAP44, ZNF767P, STYK1, SPINK4, ITM2C, HOXC5, SEC22A, TXNIP, VPS35, OR2B6, BBS4, FAM186A, IFT52, SFT2D2, ALOX5, ATP6V1E1, CALU, SIGLEC6,
TUBAL3, CIITA, SERPINB7, IFNA14, ZMYM6, LRRFIP2, POLR1HASP, NDUFS3, SLC46A3, PKDREJ, FDFT1, DNM3, PARP11, MS4A4A, ATP6V1F, SEMA3E, NDUFB2, CNTN5, ABHD5, P2RY14, PEX3, H2BC3, NEB, MARCO, LYZ,
CLCN5, ADAMDEC1, TMEM144, ACO1, RFWD3, TMEM165, ARSB, VCPIP1, HFE, PRR5L, CPM, MFSD1, LLGL2, ORMDL2, KRTAP4-7, RIOK2, HSPBAP1, WRNIP1, DCT, NARF, COA1, WDR25, CALCOCO2, BANP, HAUS5,
GABARAPL2, KATNA1, PPP1R2, SI, MAGEL2, CEACAM7, RNF114, ZBTB6, CENPQ, CHEK2, KIN, CDC40, H4C1, PHF14, LRRC49, NAGK, DAP3, PRKCZ, H1-5, ORC5, POF1B, IFT27, RETREG1, ZNF10, SLC26A3,
OGA, RAB40B, PPP4R4, NAIP, FIRRM, LYST, RNASE1, POLB, HHLA2, ZNF75D, ANO3, HLA-DPA1, CSF1R, PAFAH2, TMEM50B, FAT1, SNX13, YIPF1, CD1E, GTF2E1, CDK11A, GDNF, TMCO1, ATP6V0E1, SUPT4H1,
IL11RA, TK1, UBE2V1, ABHD10, THAP9, GPRASP3, PHEX, CBY1, LGR5, SIVA1, ETFDH, STX12, HOXC11, H2BC17, RALGAPB, SLC5A7, CCDC15, HAGH, CLEC10A, ADAT1, DIDO1, ACTR6, MMP1, PSMA7, ZNF675,
H2BC21, IRAK4, SLC4A1AP, PDCD6, MMP20, CXCL11, PI4K2A, CD1A, COQ8A, NALF2, CLUL1, RNFT2, RHPN1-AS1, TMEM62, PLEKHA1, USP15, UBE2L6, NCOA4, SRP14, RARRES1, OSER1, TMEM40, ATP6V1D, ZNF222, CD209,
COL9A3, GPR6, PNLIPRP2, CROCCP2, SIGLEC7, POGLUT1, CHCHD7, MIS12, SLC6A16, PGR, EAF2, SLC28A2, DCXR, ABCG2, FGF2, KIF5C, UFD1, GTPBP10, ODAD2, SLC68A1, NIPSNAP3B, PEX13, ITCH, LOC100130331, TRIM36,
LAMA1, RPAIN, MRNIP, HIBCH, MEP1A, A2M, SULT1A1, CCL8

Decreased expression (220):
AGL, ZNF395, NACC2, APBA3, RHOBTB3, FMNL1, LIMD2, EHBP1, RC3H2, NID1, GMEB1, VPS13B, MEX3C, EPB41L2, SYNJ2, SPRR3, USP22, SLITRK5, SMG5, MAPK1IP1L, FBXW2, TBKBP1, MARCKS, CAMSAP1, KPNA4,
CIZ1, YWHAE, PACS1, NDST1, ADGRL2, TSPAN12, PRMT2IP, IPO5, DAZAP1, KRT14, PRB3, CAPN15, ESRRA, CHST7, LMNA, RAB14, INTS3, KRAS, MOCS1, SMAD7, UBXN2B, PDGFRB, N4BP3, PRB4, MTMR2,
RNF220, JRKL, SPIN1, EXTL3, FNDC8, TENM4, RBMS3, SMC3, WSB2, TARS1, CENPB, WDR43, WDR18, PMPCA, SMYD5, CYP2A6, HSF1, MIR600HG, ADAM19, CST2, P2RY2, SUCLG2, LPO, FOSB, KLF13,
CLIP2, TRIP6, ZMYM2, MCC, PKN1, PRB1, MAPK6, SCRIB, TSC1, PRRC2B, CTBP1, CDK14, MED13, MED22, BRPF1, EBI3, LRRC32, STS, COL4A1, PARVB, UCP3, FAM168A, CBL, SARS2, SAP30L-AS1,
URM1, CDH16, EGR1, PPL, STRN4, COL5A1, DOCK6, PCIF1, CREB3L1, PTPN11, SOS2, TMEM260, MICALL1, LTA, CD70, SERPINF2, RAB3D, SORL1, SLC12A6, SLC7A1, GRINA, GLI3, FXN, TADA3, BICRAL,
ARMC6, CDH6, RABGAP1, MLLT11, BRD3, KCTD3, OXTR, PCDHGA1, CHRM3, KATNIP, KRT17, PDGFA, TNF, PSMD5, NHLH2, TRAK1, CATSPERZ, VPS51, GTF3C4, GOLPH3, FSTL3, SPRY2, PUF60, FUBP3, TICAM1,
NSD2, CCDC70, PRR4, NUP62, ZFP36L1, USF2, SMURF1, FNBP1, MEGF9, ZBTB38, GALNT10, PACS2, SLC12A8, TANC2, TRIM29, SNX7, KPNA3, DPYS, USP32P2, FAT2, TIMCC, CCND2, SH3GL1, MPRIP, FHL3,
BTBD2, PCDHB11, SLC17A9, PTPN9, BID, DESI1, RBCK1, BANF1, WDR1, KRT16, ABCA1, CAD, MYH9, RPAP1, STX11, IQSEC1, PHLDA1, TRIB2, CAAP1, UBTF, LTBP2, MACF1, VWA8, ICAM3, NR6A1,
TOMM20, ECSIT, FOXN3, ZBTB7B, EPHA1, BHMT2, KRT6A, NUDT15, ZBTB32, MYC, MGAT3, CDK18, FAF2, OPRPN, PKM, CHD9, SLC43A3, FHOD3, RALGDS, IKZF4
